CPC016 SKB 24H-ag 592-10.0
Homo sapiens, Enrichr library LINCS L1000 Chem Pert

Set type: genes differentially expressed after treatment with a drug or compound
Resource: https://clue.io/

Up-regulated or higher (99):
- ACP1 (acid phosphatase 1)
- ACTN2 (actinin alpha 2)
- ADAMTS8 (ADAM metallopeptidase with thrombospondin type 1 motif 8)
- ADCY2 (adenylate cyclase 2)
- ADD3 (adducin 3)
- ADRA1A (adrenoceptor alpha 1A)
- AKR1B1 (aldo-keto reductase family 1 member B)
- AMZ2 (archaelysin family metallopeptidase 2)
- ANP32A (acidic nuclear phosphoprotein 32 family member A)
- AP1S2 (adaptor related protein complex 1 subunit sigma 2)
- ARHGAP28 (Rho GTPase activating protein 28)
- ASB4 (ankyrin repeat and SOCS box containing 4)
- ASRGL1 (asparaginase and isoaspartyl peptidase 1)
- ATP6V1E1 (ATPase H+ transporting V1 subunit E1)
- ATXN1 (ataxin 1)
- AURKB (aurora kinase B)
- BBLN (bublin coiled coil protein)
- BCAT2 (branched chain amino acid transaminase 2)
- BCR (BCR activator of RhoGEF and GTPase)
- BMP15 (bone morphogenetic protein 15)
- BMP7 (bone morphogenetic protein 7)
- BNC2 (basonuclin zinc finger protein 2)
- C5 (complement C5)
- C6orf62 (chromosome 6 open reading frame 62)
- CCL25 (C-C motif chemokine ligand 25)
- CCND1 (cyclin D1)
- CCNE2 (cyclin E2)
- CDH3 (cadherin 3)
- CDHR1 (cadherin related family member 1)
- CEP83 (centrosomal protein 83)
- CERS4 (ceramide synthase 4)
- CHEK1 (checkpoint kinase 1)
- CHMP4A (charged multivesicular body protein 4A)
- CNTN1 (contactin 1)
- COQ8A (coenzyme Q8A)
- COX16 (cytochrome c oxidase assembly factor COX16)
- CPA4 (carboxypeptidase A4)
- CPOX (coproporphyrinogen oxidase)
- CRCP (CGRP receptor component)
- CREBL2 (cAMP responsive element binding protein like 2)
- CROCC (ciliary rootlet coiled-coil, rootletin)
- CYB5A (cytochrome b5 type A)
- DAG1 (dystroglycan 1)
- DHRS2 (dehydrogenase/reductase 2)
- DHRS7 (dehydrogenase/reductase 7)
- DIPK2B (divergent protein kinase domain 2B)
- DNAJB1 (DnaJ heat shock protein family (Hsp40) member B1)
- DYRK1B (dual specificity tyrosine phosphorylation regulated kinase 1B)
- EIF4E (eukaryotic translation initiation factor 4E)
- ELF5 (E74 like ETS transcription factor 5)
- EPN2 (epsin 2)
- ERLIN1 (ER lipid raft associated 1)
- ESR1 (estrogen receptor 1)
- ETV5 (ETS variant transcription factor 5)
- FKSG49 (hepatocellular carcinoma-associated antigen HCA25b)
- FOXRED2 (FAD dependent oxidoreductase domain containing 2)
- FRS3 (fibroblast growth factor receptor substrate 3)
- FSCN1 (fascin actin-bundling protein 1)
- GADD45A (growth arrest and DNA damage inducible alpha)
- GAPDH (glyceraldehyde-3-phosphate dehydrogenase)
- GLUL (glutamate-ammonia ligase)
- GNAQ (G protein subunit alpha q)
- GNPDA1 (glucosamine-6-phosphate deaminase 1)
- GRN (granulin precursor)
- GUCY1B1 (guanylate cyclase 1 soluble subunit beta 1)
- GUCY1B2 (guanylate cyclase 1 soluble subunit beta 2 (pseudogene))
- GUF1 (GTP binding elongation factor GUF1)
- HNF4G (hepatocyte nuclear factor 4 gamma)
- HPRT1 (hypoxanthine phosphoribosyltransferase 1)
- HSPH1 (heat shock protein family H (Hsp110) member 1)
- IFNA2 (interferon alpha 2)
- IGHM (immunoglobulin heavy constant mu)
- KIF5C (kinesin family member 5C)
- KLHL21 (kelch like family member 21)
- MELK (maternal embryonic leucine zipper kinase)
- MRPL19 (mitochondrial ribosomal protein L19)
- MVB12B (multivesicular body subunit 12B)
- NPC1 (NPC intracellular cholesterol transporter 1)
- NRL (neural retina leucine zipper)
- NTRK2 (neurotrophic receptor tyrosine kinase 2)
- PHKB (phosphorylase kinase regulatory subunit beta)
- PKP3 (plakophilin 3)
- PNLIPRP1 (pancreatic lipase related protein 1)
- POLE2 (DNA polymerase epsilon 2, accessory subunit)
- PPWD1 (peptidylprolyl isomerase domain and WD repeat containing 1)
- PTK2B (protein tyrosine kinase 2 beta)
- RARB (retinoic acid receptor beta)
- RHOV (ras homolog family member V)
- RMC1 (regulator of MON1-CCZ1)
- RPA2 (replication protein A2)
- SKIC2 (SKI2 subunit of superkiller complex)
- SPTAN1 (spectrin alpha, non-erythrocytic 1)
- SYNGR3 (synaptogyrin 3)
- TM2D3 (TM2 domain containing 3)
- TMEM39B (transmembrane protein 39B)
- TPM1 (tropomyosin 1)
- UBQLN2 (ubiquilin 2)
- YJU2 (YJU2 splicing factor homolog)
- ZNF839 (zinc finger protein 839)

Down-regulated or lower (123):
ABCC5, ABCE1, ACAA2, ADAM28, ADAP2, ADO, ADSL, AKR1A1, ALG12, APOA1, APRT, AQP4, AQP7, ARHGEF16, ARIH1, ASMT, ATP8B2, ATP9A, AURKA, AXIN1, BCLAF1, BMP10, CACNA1I, CAND1, CAND2,
CAPN6, CCL8, CD47, CD52, CDC14B, CDC42EP4, CELF2, CEMIP2, CHERP, CHIC2, CHL1, CHP2, CHRNA4, CHRNG, CIAPIN1, CLDN15, CLN3, CLN5, CNOT3, CNOT8, COL16A1, COL4A3, COMMD8, COPE, COPZ1,
CPNE6, CR2, CRYZ, CSGALNACT2, CTSE, CXCR5, CYP51A1, DECR2, DMWD, DNAH3, DNAJC22, DNM1, DTX2, DYNC1LI2, DYNLL1, EEF1D, EPOR, ERG, FERMT2, FGF8, FOSL1, GFI1B, GGA1, GSTM1, HAT1,
HNRNPA3, HNRNPD, HTR5A, ID4, IDH3G, IER3IP1, IFI44L, IFNA14, IFNW1, IFT122, IGFBP1, IL1R1, IL22RA1, ITPR1, JAG2, JAK2, KBTBD11, KLHL20, LILRB3, MAPKBP1, MOG, NALF2, NPAS1, NPHP4, NPHS2,
NR3C1, NRSN2, NRTN, NUP133, PIGB, PIK3R3, POP4, PPP2R5D, PREPL, PRKG1, RAD51B, RELB, SHC1, SLC14A2, SYNRG, TCF12, TM4SF1, ULK2, USP22, WSB1, XBP1, ZC2HC1C, ZKSCAN4
